Gene list: ABL1 mutant human GSE45452 sample 1950
Species: Homo sapiens
Database: Enrichr library Gene Perturbations from GEO
Study: GSE45452
Set type: genes differentially expressed after knockdown, knockout, mutation or overexpression of the named gene
Resource: http://www.ncbi.nlm.nih.gov/geo/

Up-regulated or higher (149):
- A4GALT (alpha 1,4-galactosyltransferase (P1PK blood group))
- ABHD5 (abhydrolase domain containing 5, lysophosphatidic acid acyltransferase)
- AHSP (alpha hemoglobin stabilizing protein)
- ALAS2 (5'-aminolevulinate synthase 2)
- ANKRD37 (ankyrin repeat domain 37)
- APOC1 (apolipoprotein C1)
- ARG2 (arginase 2)
- ASNS (asparagine synthetase (glutamine-hydrolyzing))
- ATP7B (ATPase copper transporting beta)
- BEX1 (brain expressed X-linked 1)
- BLVRA (biliverdin reductase A)
- CA1 (carbonic anhydrase 1)
- CA2 (carbonic anhydrase 2)
- CBS (cystathionine beta-synthase)
- CD2AP (CD2 associated protein)
- CH25H (cholesterol 25-hydroxylase)
- CHCHD6 (coiled-coil-helix-coiled-coil-helix domain containing 6)
- CISH (cytokine inducible SH2 containing protein)
- CLDN11 (claudin 11)
- CPOX (coproporphyrinogen oxidase)
- CR2 (complement C3d receptor 2)
- CRISP2 (cysteine rich secretory protein 2)
- CTXN1 (cortexin 1)
- CYB5A (cytochrome b5 type A)
- DDI2 (DDI proteasomal shuttling factor 2)
- DDIT4 (DNA damage inducible transcript 4)
- DMTN (dematin actin binding protein)
- DNAJA4 (DnaJ heat shock protein family (Hsp40) member A4)
- ENO2 (enolase 2)
- ENPP3 (ectonucleotide pyrophosphatase/phosphodiesterase 3)
- EPB42 (erythrocyte membrane protein band 4.2)
- EPDR1 (ependymin related 1)
- FST (follistatin)
- GAL (galanin and GMAP prepropeptide)
- GATA1 (GATA binding protein 1)
- GCAT (glycine C-acetyltransferase)
- GDF15 (growth differentiation factor 15)
- GFUS (GDP-L-fucose synthase)
- GPX3 (glutathione peroxidase 3)
- GRAP2 (GRB2 related adaptor protein 2)
- GYPA (glycophorin A (MNS blood group))
- GYPB (glycophorin B (MNS blood group))
- GYPE (glycophorin E (MNS blood group))
- HBA1 (hemoglobin subunit alpha 1)
- HBA2 (hemoglobin subunit alpha 2)
- HBB (hemoglobin subunit beta)
- HBBP1 (hemoglobin subunit beta pseudogene 1)
- HBE1 (hemoglobin subunit epsilon 1)
- HBM (hemoglobin subunit mu)
- HBQ1 (hemoglobin subunit theta 1)
- HBZ (hemoglobin subunit zeta)
- HES6 (hes family bHLH transcription factor 6)
- HILPDA (hypoxia inducible lipid droplet associated)
- HJURP (Holliday junction recognition protein)
- HMBS (hydroxymethylbilane synthase)
- HSPA1B (heat shock protein family A (Hsp70) member 1B)
- ICAM2 (intercellular adhesion molecule 2)
- IFI27 (interferon alpha inducible protein 27)
- IFIT2 (interferon induced protein with tetratricopeptide repeats 2)
- IGFBP4 (insulin like growth factor binding protein 4)
- IGFL2 (IGF like family member 2)
- IL17RB (interleukin 17 receptor B)
- IL18RAP (interleukin 18 receptor accessory protein)
- IL2RB (interleukin 2 receptor subunit beta)
- IL40 (interleukin 40)
- ISG20 (interferon stimulated exonuclease gene 20)
- KLF1 (KLF transcription factor 1)
- LDOC1 (LDOC1 regulator of NFKB signaling)
- LEPR (leptin receptor)
- LIN28B (lin-28 RNA binding posttranscriptional regulator B)
- LOX (lysyl oxidase)
- LXN (latexin)
- MAOA (monoamine oxidase A)
- MAP7D2 (MAP7 domain containing 2)
- MARCHF3 (membrane associated ring-CH-type finger 3)
- MAST4 (microtubule associated serine/threonine kinase family member 4)
- MFHAS1 (multifunctional ROCO family signaling regulator 1)
- MFSD6 (major facilitator superfamily domain containing 6)
- MINPP1 (multiple inositol-polyphosphate phosphatase 1)
- MT1A (metallothionein 1A)
- MT1E (metallothionein 1E)
- MT1G (metallothionein 1G)
- MT1X (metallothionein 1X)
- MT2A (metallothionein 2A)
- MYH10 (myosin heavy chain 10)
- NCS1 (neuronal calcium sensor 1)
- NDFIP2 (Nedd4 family interacting protein 2)
- NETO2 (neuropilin and tolloid like 2)
- NMNAT3 (nicotinamide nucleotide adenylyltransferase 3)
- NMU (neuromedin U)
- NUP62CL (nucleoporin 62 C-terminal like)
- OAT (ornithine aminotransferase)
- OSBP2 (oxysterol binding protein 2)
- PBK (PDZ binding kinase)
- PCED1B (PC-esterase domain containing 1B)
- PGM3 (phosphoglucomutase 3)
- PIM2 (Pim-2 proto-oncogene, serine/threonine kinase)
- PRF1 (perforin 1)
- RAB6B (RAB6B, member RAS oncogene family)
- RAP1GAP (RAP1 GTPase activating protein)
- RASD1 (ras related dexamethasone induced 1)
- RCL1 (RNA terminal phosphate cyclase like 1)
- REXO2 (RNA exonuclease 2)
- RFESD (Rieske Fe-S domain containing)
- RGS16 (regulator of G protein signaling 16)
- RHAG (Rh associated glycoprotein)
- RHD (Rh blood group D antigen)
- RHOBTB3 (Rho related BTB domain containing 3)
- RHPN2 (rhophilin Rho GTPase binding protein 2)
- RN7SK (RNA component of 7SK nuclear ribonucleoprotein)
- RNA5S9 (RNA, 5S ribosomal 9)
- RNU6ATAC (RNA, U6atac small nuclear)
- RRAS2 (RAS related 2)
- RSAD2 (radical S-adenosyl methionine domain containing 2)
- SACK1A (scaffolding CK1 anchoring protein A)
- SLC25A37 (solute carrier family 25 member 37)
- SLC25A39 (solute carrier family 25 member 39)
- SLC25A4 (solute carrier family 25 member 4)
- SLC27A2 (solute carrier family 27 member 2)
- SLC2A1 (solute carrier family 2 member 1)
- SLC37A1 (solute carrier family 37 member 1)
- SLC4A1 (solute carrier family 4 member 1 (Diego blood group))
- SLC6A10P (solute carrier family 6 member 10, pseudogene)
- SNORD14C (small nucleolar RNA, C/D box 14C)
- SNORD3A (small nucleolar RNA, C/D box 3A)
- SNORD3C (small nucleolar RNA, C/D box 3C)
- SNORD3D (small nucleolar RNA, C/D box 3D)
- SOCS1 (suppressor of cytokine signaling 1)
- SOCS2 (suppressor of cytokine signaling 2)
- SPTA1 (spectrin alpha, erythrocytic 1)
- SYBU (syntabulin)
- TANC1 (tetratricopeptide repeat, ankyrin repeat and coiled-coil containing 1)
- TBPL1 (TATA-box binding protein like 1)
- TENT5C (terminal nucleotidyltransferase 5C)
- TGFBR3 (transforming growth factor beta receptor 3)
- TGM2 (transglutaminase 2)
- TLCD4 (TLC domain containing 4)
- TMEM108 (transmembrane protein 108)
- TMEM233 (transmembrane protein 233)
- TMEM74B (transmembrane protein 74B)
- TMOD1 (tropomodulin 1)
- TPM1 (tropomyosin 1)
- TSC22D2 (TSC22 domain family member 2)
- TUBB2A (tubulin beta 2A class IIa)
- UBAC1 (UBA domain containing 1)
- VASN (vasorin)
- XK (X-linked Kx blood group antigen, Kell and VPS13A binding protein)
- ZNF175 (zinc finger protein 175)
- ZNF692 (zinc finger protein 692)

Down-regulated or lower (451):
ABCC3, ABI3, ACKR3, ACP3, ACTN1, ACVRL1, ADA, ADA2, ADAP1, ADAP2, ADGRG5, ADRB2, AIF1, AKNA, ALCAM, ALDH2, ALOX5AP, ANKRD33, ANXA3, ANXA5, AOAH, AP1S2, APBB1IP, AQP9, ARHGAP5,
ARHGAP9, ASCL2, ASGR1, ASGR2, ATP2B1-AS1, ATP8B4, AZU1, BASP1, BCL6, BPI, BST1, BTG2, BTLA, C1orf162, C1orf54, C1QB, C1QC, C5, CACNA2D3, CASP1, CBL, CCL3, CCL3L1, CCL3L3, CCR1,
CD14, CD163, CD1A, CD1B, CD1C, CD1D, CD1E, CD300LF, CD38, CD4, CD44, CD48, CD68, CD74, CD83, CD86, CD93, CDA, CDH17, CEACAM1, CEACAM6, CEACAM8, CEBPA, CEBPB, CEBPD,
CEBPE, CFD, CFP, CHST15, CIDEB, CLC, CLEC10A, CLEC11A, CLEC12A, CLEC1B, CLEC4A, CLEC5A, CLECL1, COL17A1, COLEC12, CORO1A, COTL1, CPA3, CPVL, CSF1R, CSF2RA, CSF3R, CST3, CST7, CTSA,
CTSB, CTSD, CTSG, CTSS, CTSZ, CUEDC1, CX3CR1, CXCL1, CXCL2, CXCL8, CXCR4, CYBA, CYBB, CYP1B1, CYP27A1, CYSLTR1, DAB2, DCANP1, DEFA1, DEFA1B, DEFA3, DEFA4, DENND3, DOCK10, DSC2,
DUSP1, EAF2, EFHD2, EGR2, ELANE, EMILIN2, EMP1, ENPP2, ENTPD1, EPB41L3, ETV6, EVL, F13A1, FAM107B, FAM43A, FBN2, FBP1, FCER1A, FCER1G, FCGR1A, FCGR1BP, FCGR2B, FCGRT, FCMR, FCN1,
FES, FGL2, FGR, FLI1, FLT3, FLVCR2, FNBP1, FOLR2, FOLR3, FOS, FOSB, FPR1, FUCA1, FUT4, FZD2, GAPT, GASK1B, GCA, GHRL, GIMAP4, GLIPR1, GLIPR2, GMFG, GP9, GPNMB,
GPR160, GPR18, GPR183, GPRIN3, GPX7, GRN, HAVCR2, HBEGF, HCK, HCP5, HCST, HK3, HLA-B, HLA-DMA, HLA-DMB, HLA-DOA, HLA-DPA1, HLA-DPB1, HLA-DQB1, HLA-DRA, HLA-DRB1, HLA-DRB3, HLA-DRB4, HLA-DRB5, HLA-DRB6,
HLA-E, HLA-H, HLX, HMOX1, HYAL3, ICAM3, IDH1, IDO1, IFI16, IFI30, IFNGR1, IGFBP2, IGFBP7, IGSF6, IL13RA1, IL17RA, IL1B, IL6, IMPA2, IRAK3, IRF8, ITGAL, ITGAM, ITGB2, ITM2C,
JAML, JCHAIN, JUN, JUNB, KBTBD11, KCTD12, KLF2, KLF4, KYNU, LAMP5, LAT2, LILRA2, LILRA3, LILRA5, LILRB3, LIPA, LITAF, LOC100129034, LOC100129550, LPAR6, LPXN, LRG1, LRMDA, LRP3, LRPAP1,
LST1, LTB, LTBR, LTC4S, LY86, LY96, LYZ, MACROH2A2, MAFB, MAN2B1, MANBA, MAP4K1, MARCHF1, MARCKS, MCEMP1, MCOLN2, MFSD1, MICAL1, MILR1, MIR223, MLKL, MMP7, MMP9, MNDA, MPO,
MS4A3, MS4A6A, MS4A7, MSRA, MSRB1, MTARC1, MTMR11, MYBPH, MYO1F, MYOF, NAGK, NAPSA, NAPSB, NCF1, NCF1C, NCF2, NFKBIA, NINJ1, NKG7, NLRP3, NOD2, NPC2, NRP1, OAF, OLFM4,
OPN3, OSCAR, OTULINL, P2RY8, PADI4, PALLD, PARM1, PARVG, PCNX1, PECAM1, PELI2, PGA5, PGLYRP1, PGM1, PILRA, PLA2G7, PLAC8, PLAU, PLBD1, PLCB2, PLEK, PLEKHG3, PLEKHO1, PLXDC2, PPBP,
PPFIBP2, PPM1F, PPM1M, PRAM1, PRCP, PRG3, PROK2, PRTN3, PSTPIP1, PTAFR, PTGER2, PTGER4, PYCARD, RAB31, RAB32, RASGRP2, RASGRP3, RCSD1, RETN, RGL1, RGL4, RGS1, RGS18, RGS2, RHOU,
RIN2, RNASE1, RNASE2, RNASE2CP, RNASE3, RNASE6, RRAGD, RXRA, S100A12, S100A8, S100A9, S100P, SAMHD1, SCARB2, SCIMP, SCN4B, SCPEP1, SELL, SEMA4A, SERPINA1, SERPINB10, SERPINB8, SERPINE2, SGSH, SHTN1,
SIGLEC10, SIGLEC14, SIRPA, SLA, SLAMF8, SLC15A3, SLC22A15, SLC22A16, SLC2A5, SLC2A6, SLC31A2, SLC44A1, SLC46A3, SLC49A4, SLC8B1, SLCO2B1, SLPI, SMCO4, SMIM14, SMIM24, SNTB1, SNX30, SORL1, SPI1, SPNS3,
SPP1, SPRY2, SRGN, ST3GAL6, STAB1, SULF2, SUSD3, SYK, TACSTD2, TAGAP, TARP, TBC1D10C, TBC1D2, TBC1D9, TBXAS1, TENT5A, TGFBI, THBS1, TIMP2, TLR4, TLR5, TLR7, TLR8, TMEM170B, TMEM51,
TMEM71, TNFRSF1A, TNFRSF1B, TNFSF13B, TNS3, TPP1, TPSAB1, TPSB2, TRIB1, TSPOAP1, TTC39C, TTYH3, TXNIP, TYROBP, UBL3, VCAN, VIM, VPREB1, VSIG4, VSIR, VSTM1, WAS, ZBTB46, ZFP36, ZNF467,
ZYX
